AAMP
Homo sapiens, Harmonizome dataset LINCS L1000 CMAP CRISPR Knockout Consensus Signatures

angio-associated, migratory cell protein. The gene is a member of the immunoglobulin superfamily. The encoded protein is associated with angiogenesis, with potential roles in endothelial tube formation and the migration of endothelial cells. It may also regulate smooth muscle cell migration via the RhoA pathway. The encoded protein can bind to heparin and may mediate heparin-sensitive cell adhesion. [provided by RefSeq, Oct 2014] (NCBI Entrez Gene Database, 14)

Link: https://ncbi.nlm.nih.gov/gene/14
Set type: gene perturbation
Association: gene-gene associations by differential expression of gene A following perturbation of gene B
Measurement: gene expression by L1000 assay

Increased expression (249):
CNPY3, PEG10, SKIC2, MIR22HG, ASNS, CXCL10, CHAC1, EGR1, HSPA1A, NVL, MYC, ATF3, DDIT3, DDX21, NIBAN1, COL4A5, CD55, DNAJA3, FIS1, DYNLL1, MBL2, LGALS3BP, SLC38A1, ANKRD11, GTPBP2,
IFRD1, BEX1, NOP2, DSP, MCM2, STK26, UBR4, GADD45A, CXCL11, KCTD5, L1CAM, CCN3, SLC7A5, DHDDS, FN1, DCT, ENAH, HSPB8, MBOAT7, UBR2, NOTCH2NLA, SERPINB8, GPX3, CXCL8, PHLDA2,
GNAS, CXCL9, PGGHG, AKR1C2, PLK2, STC2, NR0B1, SENP6, GLS, DNAJB2, PXDN, BST2, SLC19A2, RHOBTB3, NEAT1, FRS2, TNFRSF12A, AKR1B10, S100A4, ISG15, IPO13, TIPARP, MYO6, FGG, FGA,
SQSTM1, MAN2A1, ACTN4, ACSL1, RPL10, HOMER2, IL6R, TRIO, MAP4K5, STAM, VEGFA, IGHMBP2, ATP1B1, TXNRD1, MOSPD1, TXLNA, LYN, H2BC12, IGFBP1, TENT5A, PPP1R15A, LGALS8, ZFAND5, CMAHP, DHRS2,
MYO10, NAMPT, SCAF4, FBN2, INPP4B, TUFT1, CAPRIN2, COL4A6, PILRB, GLA, CCNL2, WARS1, CLGN, AMIGO2, CRISP3, TNFRSF10B, STK10, ABCC10, PPFIA1, GOLGA8A, NPC1, TCERG1, TNFRSF25, MAPK6, NIT1,
ZNF281, ADM, BHMT2, BEX3, RBM26, TNS3, MBNL3, YME1L1, APOB, IL11, PKD1P1, GDF15, WDR26, GPNMB, FGB, MTA1, STAT6, MAGEA4, HLA-DQA1, LDOC1, TIMP3, ASPH, GTPBP4, S100A10, IFI44L,
TASOR2, PLOD2, RGS16, AIM2, PIEZO2, IGF2BP3, PPFIBP1, CTSA, NCOA2, PNN, SLC20A1, AKR1C1, CLCN4, TAX1BP1, JUNB, USP3, YBX3, ABHD4, ODC1, CCL20, MYO1B, SDCBP, PON3, ESF1, ANGPTL4,
IFI6, RBCK1, AMOTL2, ARMC9, SMURF1, IGF2R, MCOLN1, CDC34, PUM3, NR4A2, FOSL1, PYGL, AP1S2, MORC4, RORA, U2AF2, SLC75A1, BYSL, PRPF3, ITGA3, ZNF117, WSB1, THBS1, EXT1, HGS,
PLIN1, ST3GAL1, ARMCX1, DPP3, PERP, CTH, BRD4, DDX3X, TGFBR3, YRDC, AHSG, CHPF2, DCHS1, ATG101, FBXO11, CALML5, CEBPB, ZC3H11A, PDGFC, RHOD, ESYT1, KRT8, LYST, GCLC, TRIB3,
SLC38A4, CSAD, ATP2B4, XAF1, CDK11A, REXO2, ANKRD1, CREB5, INSL3, OLFML2A, HBEGF, CDA, IL1RAPL1, USP47, C11orf24, MAP4K3, C4BPB, STX3, LRP8, TJAP1, BMP2, FTH1, MEA1, TNFSF4

Decreased expression (250):
ID4, NEBL, SPARC, ADIRF, IDH2, FGFR3, DLK1, ALCAM, MMP12, PDE4B, GJA1, NTRK2, RNF167, NR2F1, CLDN10, ID1, BGN, AQP1, HEPH, CEACAM5, CSTA, LTF, VWF, IMPDH2, DAXX,
RNASE6, TMT1A, RPS6KA2, WNT5A, SIRT3, NFIB, ACTA2, MGP, HS2ST1, FTO, RARRES1, SOX9, RAPGEF5, OLFM1, LMO2, C1orf115, DCXR, SRC, COL3A1, DPEP1, SRGN, PCCA, SLC22A4, PI3, RNASET2,
H1-10, LAMP3, MXRA7, LY75, IGFBP2, GPD1L, HOPX, CD93, GABRP, SPARCL1, EPRS1, ABHD10, CSRP3, ADD3, CLDN8, HOXC6, SH3YL1, ENG, NR2F2, SLC15A2, SYT1, EFHD1, MAP2K6, MSMB, HADHA,
NUSAP1, RPS5, HMGCS2, GATM, CDC42EP4, GMDS, COL1A2, TDP1, SORD, OLFM4, POGLUT2, SLC2A10, LZTFL1, CRYBG1, ASRGL1, NUP85, ST6GAL1, CADPS2, ESD, CXCL3, PCOLCE, CHN1, CETN2, MYCL, RNASE1,
SMAD6, CARHSP1, WWOX, BRCA1, MSMO1, SOSTDC1, COL5A2, TMC5, UBE2C, SLC44A4, CXCL12, PIP5K1B, MYB, MRTFB, SLC5A6, COQ8A, MAP3K5, TOR3A, LAPTM5, R3HDM2, CDH5, DNASE1L3, CX3CL1, ATP5PD, PXMP2,
EPHB2, WWTR1, TSPAN8, SEL1L3, LDB2, IGF1, IL10RB, EFEMP1, UQCRC1, ALDOC, B3GNT1, ADCY3, LMNB1, BHLHE40, IFT52, IMPA2, RBBP4, PTPRN2, FKBP1B, LY86, CDCA4, FKBP14, TNNT1, RPA3, S100A7,
IGFBP5, CRYM, DACH1, LYVE1, GUCY1A1, SET, TBL1XR1, FERMT1, BMP6, LEFTY1, POMZP3, PRIM1, GPM6A, BCL7C, GSTZ1, GPM6B, CCNA2, HEY1, EAF2, SKIC8, GSTP1, SMCO4, NGRN, ACSF2, ARHGAP6,
IQSEC1, PDLIM3, CBR3, GUCY2C, SERPINB5, EIF5A, IFITM1, POLE2, GINS2, JPT1, GLUL, LAGE3, RAB40B, PLGRKT, RBM3, COL6A3, MYBPC1, PDE2A, WFDC1, FBLN5, S100P, PCDH9, BID, MLF1, ZNF185,
PLPBP, TEAD4, NUP37, TFF1, FBP1, TMEM176A, CLDN3, ACAT2, CSGALNACT1, CRK, CH25H, C7, UFSP2, HMGB3, FKBP10, HSPA8, MPZL2, PCYOX1L, CHKB, BLNK, TCF4, AHCY, EDNRA, ECI2, SMARCD2,
IL15, COX7A1, CYP1B1, CCL21, UQCRC2, CHST15, NDRG3, ALDH1A2, SLC39A8, KYAT3, ACP5, TUBB2A, KIF20A, HAUS4, GOLM1, BIRC5, DIXDC1, PLK1, FOXC1, PRPF4, SAP30, FSCN1, FAM171A1, NDRG2, CD200
